Organism: Mus musculus
Source: Enrichr library HDSigDB Mouse 2021
Set type: gene signatures collected for Huntington's disease research
Resource: https://www.hdinhd.org/

Genes (65):
- Gja1 (gap junction protein, alpha 1)
- Gfap (glial fibrillary acidic protein)
- Vcan (versican)
- Rasl12 (RAS-like, family 12)
- Mbp (myelin basic protein)
- Tax1bp3 (Tax1 (human T cell leukemia virus type I) binding protein 3)
- Plscr4 (phospholipid scramblase 4)
- Tmem255a (transmembrane protein 255A)
- Sdc4 (syndecan 4)
- Fabp5 (fatty acid binding protein 5, epidermal)
- Hspb8 (heat shock protein family B (small) member 8)
- S100a6 (S100 calcium binding protein A6 (calcyclin))
- Erlin2 (ER lipid raft associated 2)
- Efs (embryonal Fyn-associated substrate)
- Hmgb2 (high mobility group box 2)
- Rhobtb3 (Rho-related BTB domain containing 3)
- Ascl1 (achaete-scute family bHLH transcription factor 1)
- Hoxc10 (homeobox C10)
- Cdkn1c (cyclin dependent kinase inhibitor 1C)
- Septin4 (septin 4)
- Fam107a (family with sequence similarity 107, member A)
- St18 (suppression of tumorigenicity 18)
- Txnip (thioredoxin interacting protein)
- Dtna (dystrobrevin alpha)
- Tob2 (transducer of ERBB2, 2)
- Atp2b4 (ATPase, Ca++ transporting, plasma membrane 4)
- Efemp1 (epidermal growth factor-containing fibulin-like extracellular matrix protein 1)
- Srpx (sushi-repeat-containing protein)
- Id3 (inhibitor of DNA binding 3)
- Aqp1 (aquaporin 1)
- Sema6a (sema domain, transmembrane domain (TM), and cytoplasmic domain, (semaphorin) 6A)
- Id2 (inhibitor of DNA binding 2)
- Ptprk (protein tyrosine phosphatase receptor type K)
- Tjp2 (tight junction protein 2)
- Ctbp2 (C-terminal binding protein 2)
- Ro60 (Ro60, Y RNA binding protein)
- Stag2 (STAG2 cohesin complex component)
- Zcchc24 (zinc finger, CCHC domain containing 24)
- Bdh2 (3-hydroxybutyrate dehydrogenase, type 2)
- Adcy2 (adenylate cyclase 2)
- Tcf4 (transcription factor 4)
- Tcf7l2 (transcription factor 7 like 2, T cell specific, HMG box)
- Efhd1 (EF hand domain containing 1)
- Erbin (Erbb2 interacting protein)
- Lamp2 (lysosomal-associated membrane protein 2)
- Aebp1 (AE binding protein 1)
- Pcdh9 (protocadherin 9)
- Aplnr (apelin receptor)
- Itgb4 (integrin beta 4)
- Map4k4 (mitogen-activated protein kinase kinase kinase kinase 4)
- Ezr (ezrin)
- Mybpc1 (myosin binding protein C, slow-type)
- Tns1 (tensin 1)
- Itpkb (inositol 1,4,5-trisphosphate 3-kinase B)
- Aff1 (AF4/FMR2 family, member 1)
- Nr2f1 (nuclear receptor subfamily 2, group F, member 1)
- Smc1a (structural maintenance of chromosomes 1A)
- C4b (complement C4B)
- Cd44 (CD44 antigen)
- Lgals3 (lectin, galactose binding, soluble 3)
- Nacc2 (nucleus accumbens associated 2, BEN and BTB (POZ) domain containing)
- Pde4dip (phosphodiesterase 4D interacting protein (myomegalin))
- Csrp2 (cysteine and glycine-rich protein 2)
- Nr2f2 (nuclear receptor subfamily 2, group F, member 2)
- Zeb2 (zinc finger E-box binding homeobox 2)

Set: Genes Up-Regulated In HD Grade 1 Markers In Human Caudate Nucleus (HG-U133A) GSE3790
Study: GSE3790
